# 9hr phalloidin

Organism: Rattus norvegicus
Source: Enrichr library TG GATES 2020
Set type: genes differentially expressed in rat or human cells and tissues after a compound
Resource: https://toxico.nibiohn.go.jp/english/

Genes (102):
Ablim3 Pdgfa Rasgef1b Rhob Golph3l Jun Ndrg1 Igf2bp3 Gucy1b2 Capn2 Chic1 Cd300c2 Piezo1 Xpnpep2 Ccl22 Gadd45a Slc16a10 Btg2 Cebpd TCPM1 Ankrd37 BCL2A1A Stac3 Sult2a6 Emp3
Zscan5b Afmid S100a4 Cxcl9 Apol7a Nop58 Gss Gpnmb Tceal8 B4galt5 S1pr1 Smoc1 Foxa1 Pdk4 Nfkb2 Lyst Rsrp1 Nnmt Pdzrn3 Ubtd2 Srxn1 Klf6 Vcan Eef1e1 Sptan1
Slc7a1 Palm2akap2 Sptbn1 Tma16 Sqstm1 Ch25h Enpp3 Msrb3 Sall1 Dhrs3 Lyz2 Msn Krt87 Dusp6 Cd44 Krt18 Mims2 Irs3 Gstm3 Slc25a48 Abracl G0s2 Pnpla3 Alg2 Anxa7
Slc26a1 Arhgef19 Pdcl3 Irf1 Lmna Ncdn Spc24 Entpd5 Pik3r1 Egr1 Tom1l2 Gbp2 Otud4 Ppm1k Hopx Cd63 Hebp1 Lcp1 Asl Smarca2 Neurl3 Eif1a Atosa Osgin1 R3hdm2
Aox1 Plod2
